# Pentoxifylline

Organism: Homo sapiens
Source: Enrichr library LINCS L1000 Chem Pert Consensus Sigs
Set type: genes differentially expressed after treatment with a drug or compound
Resource: https://maayanlab.cloud/sigcom-lincs/#/Download

Up-regulated or higher (247):
PPM1H, ATP6V0E2, TUBB2A, EXOC5, MAT2B, CTSS, SEPHS1, RBM3, TRIP13, PLAC8, PRMT1, STEAP1, NRN1, ASF1B, CXCL11, FGL2, GTF2I, HLA-DQA1, GASK1B, ITGAE, MEIS2, MRPL40, CNN3, CXCL9, GYG1,
PSRC1, PRKAR2B, THBD, DLGAP5, PPP2R5C, FBLN1, TM4SF1, MRPS7, ECI2, CSRP2, MYCL, SUCLG2, PEG10, SLC44A4, RGS1, RPA2, HLTF, RPL39L, MRPS33, RGS10, ARMCX2, PBK, ARHGEF6, ID3, IDO1,
CDCA4, IL7R, WFDC2, OXA1L, AUTS2, ATAD2, NKX3-1, ASPH, PSCA, PEX2, COMMD10, ODAM, AK4, SMARCA1, NIPA2, SUMO3, FAM107A, PRKAR2A, PTTG1, PKIA, GALNT6, LCMT2, ANXA3, FAM171A1, GPX1,
MDK, SERPINA3, AP1S2, PBX1, ALDH3A1, SLC5A6, AP1S1, PTGER4, NR1D2, LAMP5, GCHFR, GPC3, MECOM, TAF9B, RARRES1, TJP2, MLF1, DARS2, MRPS16, MARCKSL1, SIDT1, DUOX2, CSE1L, EPB41L4B, KIF20A,
RSL1D1, CDKN2C, RRS1, SCD, DHTKD1, MMD, FABP7, PI3, IFRD2, DEPDC1, SRPX, LTF, MAL, CDKN3, DAZAP2, IFITM3, MAP2K6, NUSAP1, LPAR6, BIRC5, KIF4A, C3, RHOBTB3, NEBL, ID1,
UBE2G2, GDE1, MAPK1IP1L, DACH1, ARPC1A, MRTO4, NEK2, GEMIN2, LAMP3, LOX, GPM6B, TUBB, GPR65, MED6, TGFBR2, ADI1, EIF2S3, YME1L1, MRPS18B, IDI1, CDK1, RPA3, SET, SORD, CRK,
RNASEH2A, SNX10, CXADR, ADD3, UBE2C, XPO7, UBE2E3, CPVL, POT1, MAPKAP1, SLC7A7, SELENOT, ZIC1, SERPINI1, ROBO1, HDGFL3, TDP1, OIP5, C1QTNF3, GNAS, TMOD3, PRMT5, FABP5, YIPF5, CD48,
ARPP19, ZWILCH, RNF167, KYNU, HEY1, PRPF4, TMEM14B, PRC1, TSPAN31, GATM, TGFBI, S100A2, EVI2A, PPID, EIF5A, CLGN, CAPG, NLRP2, CXCL14, GGH, BASP1, ACTB, TFF1, SGCE, TNFSF10,
FABP4, NGRN, SAMHD1, IFI44, OLFM4, MARCKS, ARHGAP15, S100A10, TMSB15A, SELL, CCNB2, NR3C1, TBC1D9, RBP1, APEX1, CAP2, ANOS1, CETN2, NMU, LRRC17, CCNA2, TNFAIP2, GJA1, HLA-DPA1, KRT13,
MMP11, NAAA, BPHL, SPON1, ANP32A, TRIM16, ENC1, PIP, RCN2, TPX2, GBP1, CPE, CXCL10, FPGS, KRT5, CENPF, PLBD1, ALDH2, ZNF652, SPARCL1, PAICS, MDFIC

Down-regulated or lower (244):
ABCA2, ABCG1, ACADVL, ADGRG6, AGRN, ALDH8A1, AMIGO2, ANKRD11, ANKRD12, ANKRD36, ANXA4, ARC, AREG, ARID4A, ARID4B, ARID5B, ASS1, ATG4B, AZU1, BGN, BMP2, BPIFA1, BSG, BTG1, C4BPA,
CCL18, CCL20, CCNL2, CD55, CDC25B, CDIPT, CEACAM5, CEACAM6, CENPT, CHAC1, CHD1L, CITED2, CLC, CLCN7, CLEC11A, CLIP3, CNMD, CPT1A, CREB3L2, CRIM1, CRLF1, CTSA, CTSG, CTSL, CXCL2,
CYFIP2, DDAH1, DEFA4, DLC1, DLK1, DMPK, DNAJB4, DST, DUSP5, ECM1, EFNA1, ELANE, EML3, EVA1B, EXT1, FADS3, FAXDC2, FGB, FGG, FGL1, FHL2, FOXO3, GAB2, GABARAPL1, GABBR1,
GADD45A, GAREM1, GAS6, GC, GLB1L2, GOLGA8A, GRN, GULP1, HAL, HBD, HEPH, HERPUD1, HGSNAT, HIP1R, HMG20B, HMOX1, HNRNPA1, HOXC10, HSD17B2, HSPA1A, HSPA6, HTATIP2, IER5, IGF2R, IMPA2,
INSR, IRS2, ISYNA1, JAG1, JMJD6, KBTBD11, KLC1, KLF11, KLHL21, KRT23, LGALS4, LGR4, LPCAT1, LTBP3, MACF1, MAMLD1, MAOA, MAP4K3, MAPK8IP3, MAST4, MCOLN1, ME1, MED13, MFGE8, MGRN1,
MICALL2, MMP1, MPDZ, MPO, MS4A3, MT1H, MT1M, MT1X, MTUS1, MUC5B, MYB, MZB1, NAB2, NCOA3, NDRG1, NFAT5, NFATC3, NINL, NOTCH2NLA, NPIPA1, NT5E, OGT, OXTR, PAPSS2, PCNA,
PDLIM5, PERP, PGRMC2, PIEZO1, PIKFYVE, PKD1, PKP2, PLXND1, PNISR, POU2AF1, PRG2, PRTN3, PTK7, PTPN13, PTPRE, PYGB, RABEP2, RABGGTB, RAMP1, RAPGEF5, RBCK1, RBM6, REV3L, REXO2, RHBDF1,
RNASE2, RNASE3, RND3, RPRD2, RPS6KA2, RRBP1, RSRP1, S100P, SATB2, SCAF4, SCGB1D2, SCGB2A1, SCGB2A2, SCRG1, SDC3, SDC4, SERPINB2, SFTPA2, SFTPB, SFTPC, SHC1, SIDT2, SLC1A1, SLC30A1, SLC38A1,
SLC38A2, SLC75A1, SQSTM1, SRRM2, SSBP2, STAB1, STAR, STK32B, SUSD5, TERF2IP, TFPI, TGFA, TIMP1, TIPARP, TLE4, TM4SF4, TMX4, TNFRSF25, TRAPPC3, TRIM2, TSC2, TSPAN7, TXLNA, TXNIP, UBR4,
USP6NL, VAMP1, VAPA, VAT1, VEGFA, VNN1, VPS13A, VPS4B, WDTC1, WFS1, WIF1, WSB1, XK, XYLT1, ZCCHC8, ZDHHC11, ZFC3H1, ZNF83, ZSWIM8
